LJP006 MCF7 24H-QL-XII-47-0.12
Homo sapiens, Enrichr library LINCS L1000 Chem Pert

Set type: genes differentially expressed after treatment with a drug or compound
Resource: https://clue.io/

Up-regulated or higher (36):
- ABCC3 (ATP binding cassette subfamily C member 3)
- ABLIM1 (actin binding LIM protein 1)
- AKR1C2 (aldo-keto reductase family 1 member C2)
- AKR1C3 (aldo-keto reductase family 1 member C3)
- ALDH3B1 (aldehyde dehydrogenase 3 family member B1)
- CDKN1A (cyclin dependent kinase inhibitor 1A)
- CES1 (carboxylesterase 1)
- CLU (clusterin)
- DDB2 (damage specific DNA binding protein 2)
- FEM1B (fem-1 homolog B)
- GADD45A (growth arrest and DNA damage inducible alpha)
- HES1 (hes family bHLH transcription factor 1)
- HLA-DQA1 (major histocompatibility complex, class II, DQ alpha 1)
- HMOX1 (heme oxygenase 1)
- IER5 (immediate early response 5)
- KLF10 (KLF transcription factor 10)
- KYNU (kynureninase)
- MAFB (MAF bZIP transcription factor B)
- MARCKS (myristoylated alanine rich protein kinase C substrate)
- MGLL (monoglyceride lipase)
- MMP7 (matrix metallopeptidase 7)
- MTUS1 (microtubule associated scaffold protein 1)
- NDRG1 (N-myc downstream regulated 1)
- NRCAM (neuronal cell adhesion molecule)
- PAN2 (poly(A) specific ribonuclease subunit PAN2)
- PLEKHF2 (pleckstrin homology and FYVE domain containing 2)
- RAP1GAP (RAP1 GTPase activating protein)
- RARRES1 (retinoic acid receptor responder 1)
- RBP1 (retinol binding protein 1)
- RGCC (regulator of cell cycle)
- RPS27L (ribosomal protein S27 like)
- SLC6A14 (solute carrier family 6 member 14)
- TMT1A (thiol methyltransferase 1A)
- TNFAIP2 (TNF alpha induced protein 2)
- TRIM16 (tripartite motif containing 16)
- TXNRD1 (thioredoxin reductase 1)

Down-regulated or lower (38):
- MAGEA3 (MAGE family member A3)
- TUBB (tubulin beta class I)
- RRM2 (ribonucleotide reductase regulatory subunit M2)
- SPP1 (secreted phosphoprotein 1)
- EIF5A (eukaryotic translation initiation factor 5A)
- STMN1 (stathmin 1)
- ENO1 (enolase 1)
- ARG2 (arginase 2)
- DTL (denticleless E3 ubiquitin protein ligase adapter)
- ACOT7 (acyl-CoA thioesterase 7)
- NUP85 (nucleoporin 85)
- PRSS23 (serine protease 23)
- TK1 (thymidine kinase 1)
- TNNT1 (troponin T1, slow skeletal type)
- BRCA1 (BRCA1 DNA repair associated)
- FABP5 (fatty acid binding protein 5)
- CXCL14 (C-X-C motif chemokine ligand 14)
- GINS2 (GINS complex subunit 2)
- MAGEA6 (MAGE family member A6)
- BCL2 (BCL2 apoptosis regulator)
- MMP9 (matrix metallopeptidase 9)
- MYBL2 (MYB proto-oncogene like 2)
- FHL1 (four and a half LIM domains 1)
- SEPTIN11 (septin 11)
- MREG (melanoregulin)
- PLOD2 (procollagen-lysine,2-oxoglutarate 5-dioxygenase 2)
- MCM10 (minichromosome maintenance 10 replication initiation factor)
- KCNE4 (potassium voltage-gated channel subfamily E regulatory subunit 4)
- TYMS (thymidylate synthetase)
- TFRC (transferrin receptor)
- IMPA2 (inositol monophosphatase 2)
- EBP (EBP cholestenol delta-isomerase)
- CDC25A (cell division cycle 25A)
- BDH1 (3-hydroxybutyrate dehydrogenase 1)
- GAGE3
- CENPU (centromere protein U)
- COL1A2 (collagen type I alpha 2 chain)
- GLIPR1 (GLI pathogenesis related 1)
